# CPD001 PC3 24H-loxapine succinate-10.0

Organism: Homo sapiens
Source: Enrichr library LINCS L1000 Chem Pert
Set type: genes differentially expressed after treatment with a drug or compound
Resource: https://clue.io/

Up-regulated or higher (58):
- ABCC6 (ATP binding cassette subfamily C member 6)
- ACO2 (aconitase 2)
- AKR1C1 (aldo-keto reductase family 1 member C1)
- ALDH3A2 (aldehyde dehydrogenase 3 family member A2)
- ALDH9A1 (aldehyde dehydrogenase 9 family member A1)
- ALDOA (aldolase, fructose-bisphosphate A)
- ATF4 (activating transcription factor 4)
- BNC2 (basonuclin zinc finger protein 2)
- CASKIN2 (CASK interacting protein 2)
- CCND3 (cyclin D3)
- CCR9 (C-C motif chemokine receptor 9)
- CD7 (CD7 molecule)
- CLCN7 (Cl-/H+ antiporter 7)
- CLEC1B (C-type lectin domain family 1 member B)
- CRTC3 (CREB regulated transcription coactivator 3)
- CRY2 (cryptochrome circadian regulator 2)
- CTTN (cortactin)
- DHRS2 (dehydrogenase/reductase 2)
- DHX30 (DExH-box helicase 30)
- DKK3 (dickkopf Wnt signaling pathway inhibitor 3)
- DPT (dermatopontin)
- DR1 (down-regulator of transcription 1)
- DUSP4 (dual specificity phosphatase 4)
- EFNB2 (ephrin B2)
- ESR1 (estrogen receptor 1)
- FAM50A (family with sequence similarity 50 member A)
- GCAT (glycine C-acetyltransferase)
- GEMIN4 (gem nuclear organelle associated protein 4)
- GUF1 (GTP binding elongation factor GUF1)
- H2BC8 (H2B clustered histone 8)
- HBB (hemoglobin subunit beta)
- HCN2 (hyperpolarization activated cyclic nucleotide gated potassium and sodium channel 2)
- HNRNPH2 (heterogeneous nuclear ribonucleoprotein H2)
- HTR3A (5-hydroxytryptamine receptor 3A)
- IDH2 (isocitrate dehydrogenase (NADP(+)) 2)
- IL15 (interleukin 15)
- KAT2B (lysine acetyltransferase 2B)
- KDM4B (lysine demethylase 4B)
- MAGOHB (mago homolog B, exon junction complex subunit)
- MTCL1 (microtubule crosslinking factor 1)
- NCK1 (NCK adaptor protein 1)
- NRG1 (neuregulin 1)
- OCEL1 (occludin/ELL domain containing 1)
- OR7A5 (olfactory receptor family 7 subfamily A member 5)
- PGGT1B (protein geranylgeranyltransferase type I subunit beta)
- PIP4K2A (phosphatidylinositol-5-phosphate 4-kinase type 2 alpha)
- PLSCR1 (phospholipid scramblase 1)
- PPIG (peptidylprolyl isomerase G)
- PPP1R14B (protein phosphatase 1 regulatory inhibitor subunit 14B)
- PRKX (protein kinase cAMP-dependent X-linked catalytic subunit)
- RNASEH2A (ribonuclease H2 subunit A)
- SRPK1 (SRSF protein kinase 1)
- SRPRB (SRP receptor subunit beta)
- VAV3 (vav guanine nucleotide exchange factor 3)
- ZNF93 (zinc finger protein 93)
- ZNHIT1 (zinc finger HIT-type containing 1)
- ZPBP (zona pellucida binding protein)
- ZRSR2 (zinc finger CCCH-type, RNA binding motif and serine/arginine rich 2)

Down-regulated or lower (42):
ABCA5, ABCA6, ADAP1, ADCY2, AQP1, ARHGAP35, ARID4B, ASPN, ATP2B2, BIRC5, BMP1, BMP7, CCNC, CDC40, CHML, CLCNKB, DCTN5, EPS8L1, EXOSC4, FAM234B, GAPDH, GAS2, IFNA2, IFT81, IGHM,
IL6ST, ITGA8, LIMCH1, LMO4, LRRC41, NR0B2, OR2W1, ST8SIA2, STAMBP, SYNRG, TBC1D1, TIMM9, TRPV6, ZWILCH, ZWINT, ZXDB, ZXDC
